Organism: Homo sapiens
Source: CM4AI KOLF21J CRISPRi Gene Perturbation Atlas, Harmonizome

Up-regulated genes (247):
AANAT, ABCA10, ABHD10, ABHD15, ADAM29, ADH1A, ADIG, AMIGO3, ANKRD34A, ANKS4B, ANXA13, ANXA8, APOBEC3D, AQP7, ARHGAP30, ASCL5, ASIC4, ATOH7, ATP5F1C, ATP6V0D2, AVP, BCL9L, BSX, BTBD16, C11orf91,
C1orf146, C9orf50, CACNB1, CALR, CAPS, CARD6, CARD9, CBLIF, CCDC154, CCDC190, CCL17, CCR3, CD101, CD226, CD8A, CDH17, CDK11A, CFAP221, CHST5, CIMIP2C, CISD1, CIST1, CLEC12B, CLEC16A, CLEC18A,
CLIC5, COL17A1, COX7A1, CPT2, CRTAM, CXCL13, CXorf58, DCAF4L1, DEFB107B, DLL4, DMP1, DNAAF6, DNAH3, DRC1, DRICH1, DYNC1H1, E2F1, E2F3, EBLN1, EGFL6, EIF3K, EXTL1, FABP12, FBN2, FFAR4,
FIMP1, FLRT3, FSCN2, GABRA4, GALNT8, GARIN6, GDPD5, GFI1B, GJA3, GJC2, GNG13, GNRH1, GOLGA1, GPC6, GPD1, GPR22, GPRC5A, GPX2, GSDMA, GSR, HAL, HMX3, HRH3, HSPB2, ICOS,
IDO1, IGFL2, ITGAL, ITIH2, KATNB1, KCNC2, KCNIP1, KCNN4, KCNT1, KCTD11, KIF12, KIF19, KRT222, LEKR1, LHFPL7, LRRC24, LTB4R2, MAG, MAJIN, MAP1LC3C, MAP3K19, MATCAP2, MCMDC2, MEOX1, MISP,
MOCS2, MPP4, MPPED1, MUC4, MYBPC1, MYBPHL, MYH13, MYL7, NBPF8, NELL2, NLRP1, NOTCH2NLR, NOX1, NPIPB9, NR0B1, NR4A2, NUDT5, NUMA1, NWD1, OR1C1, OR2AG2, OR51M1, OR52P1, OR8D4, OXCT1,
OXLD1, OXR1, P2RY6, PAG1, PCDHA13, PCDHB13, PCDHGA1, PDE1B, PDE6C, PEBP4, PLAC8, PLCZ1, PLGLB2, PRB1, PRB3, PROX2, PRR35, PRSS57, PSMD14, PSPH, PSTPIP1, PTPRH, RAB35, RAX2, RBP4,
RGN, RIN1, RNASEL, RNFT1, ROPN1B, SAMD15, SCGB3A1, SCGB3A2, SCN2B, SCNN1G, SEC14L3, SFTPD, SGPP2, SHISA3, SLC16A6, SLC22A25, SLC24A3, SLC25A44, SLC30A8, SLC38A7, SLC5A7, SLIT3, SLX4, SORBS2, SP100,
SPEGNB, SPNS2, STAB1, STMN4, STX11, SUMO3, SUN3, SUSD4, SYT16, TACR2, TBC1D3I, TBX22, TCF7L1, TDO2, TDRD12, TEX48, TGM1, THPO, TLR1, TMEM119, TMEM132D, TMEM229A, TMEM273, TMOD4, TMPRSS11F,
TNFRSF11B, TNFRSF4, TNFSF13B, TPRN, TRADD, TRARG1, TRPV6, TUBB1, TWIST1, UBQLN3, VCX3A, VTCN1, WDR97, WFDC13, WNT9B, YY2, ZACN, ZNF319, ZNF324B, ZNF611, ZNF738, ZNF778

Silenced gene: FAR1
